Organism: Homo sapiens
Source: Enrichr library LINCS L1000 Chem Pert
Set type: genes differentially expressed after treatment with a drug or compound
Resource: https://clue.io/

Up-regulated or higher (54):
- AAK1 (AP2 associated kinase 1)
- ABAT (4-aminobutyrate aminotransferase)
- ABCA1 (ATP binding cassette subfamily A member 1)
- ACVR1B (activin A receptor type 1B)
- ADCK2 (aarF domain containing kinase 2)
- ADGRB1 (adhesion G protein-coupled receptor B1)
- ANK2 (ankyrin 2)
- ARHGAP6 (Rho GTPase activating protein 6)
- ARID4B (AT-rich interaction domain 4B)
- BAHD1 (bromo adjacent homology domain containing 1)
- BCAN (brevican)
- BRCA1 (BRCA1 DNA repair associated)
- C2CD5 (C2 calcium dependent domain containing 5)
- CAPNS1 (calpain small subunit 1)
- CDK10 (cyclin dependent kinase 10)
- CENPC (centromere protein C)
- CENPQ (centromere protein Q)
- CEP104 (centrosomal protein 104)
- CLCNKB (chloride voltage-gated channel Kb)
- CNOT3 (CCR4-NOT transcription complex subunit 3)
- CNOT8 (CCR4-NOT transcription complex subunit 8)
- CRB1 (crumbs cell polarity complex component 1)
- DHX38 (DEAH-box helicase 38)
- DNTTIP2 (deoxynucleotidyltransferase terminal interacting protein 2)
- EIF4B (eukaryotic translation initiation factor 4B)
- EML3 (EMAP like 3)
- FERMT2 (FERM domain containing kindlin 2)
- FUBP1 (far upstream element binding protein 1)
- GYG2 (glycogenin 2)
- HTR3A (5-hydroxytryptamine receptor 3A)
- INHBE (inhibin subunit beta E)
- ITCH (itchy E3 ubiquitin protein ligase)
- ITGA2 (integrin subunit alpha 2)
- KAT7 (lysine acetyltransferase 7)
- KCND3 (potassium voltage-gated channel subfamily D member 3)
- KHDRBS3 (KH RNA binding domain containing, signal transduction associated 3)
- KLHL22 (kelch like family member 22)
- KRIT1 (KRIT1 ankyrin repeat containing)
- LAMB1 (laminin subunit beta 1)
- LIG3 (DNA ligase 3)
- MRPS2 (mitochondrial ribosomal protein S2)
- OGT (O-linked N-acetylglucosamine (GlcNAc) transferase)
- OR7A5 (olfactory receptor family 7 subfamily A member 5)
- PRLH (prolactin releasing hormone)
- PRPF18 (pre-mRNA processing factor 18)
- PRY (PTPN13 like Y-linked)
- STX1A (syntaxin 1A)
- TAPBPL (TAP binding protein like)
- TMEM267 (transmembrane protein 267)
- TPD52L2 (TPD52 like 2)
- ZNF839 (zinc finger protein 839)
- ZNF93 (zinc finger protein 93)
- ZNRF4 (zinc and ring finger 4)
- ZRSR2 (zinc finger CCCH-type, RNA binding motif and serine/arginine rich 2)

Down-regulated or lower (30):
- SLC2A6 (solute carrier family 2 member 6)
- IL27RA (interleukin 27 receptor subunit alpha)
- CALCB (calcitonin related polypeptide beta)
- FPGS (folylpolyglutamate synthase)
- PTPRF (protein tyrosine phosphatase receptor type F)
- CEP135 (centrosomal protein 135)
- KDELR2 (KDEL endoplasmic reticulum protein retention receptor 2)
- NR0B2 (nuclear receptor subfamily 0 group B member 2)
- APOC4 (apolipoprotein C4)
- SKP1 (S-phase kinase associated protein 1)
- ICAM1 (intercellular adhesion molecule 1)
- PSMD4 (proteasome 26S subunit ubiquitin receptor, non-ATPase 4)
- FASTKD5 (FASTK mitochondrial RNA regulator 5)
- ATP2C1 (ATPase secretory pathway Ca2+ transporting 1)
- ART3 (ADP-ribosyltransferase 3 (inactive))
- AKAP9 (A-kinase anchoring protein 9)
- ANKRA2 (ankyrin repeat family A member 2)
- CYP4B1 (cytochrome P450 family 4 subfamily B member 1)
- BRCA2 (BRCA2 DNA repair associated)
- ASIC2 (acid sensing ion channel subunit 2)
- LDB3 (LIM domain binding 3)
- ASGR2 (asialoglycoprotein receptor 2)
- NTRK2 (neurotrophic receptor tyrosine kinase 2)
- DYRK1B (dual specificity tyrosine phosphorylation regulated kinase 1B)
- CAPG (capping actin protein, gelsolin like)
- HNRNPL (heterogeneous nuclear ribonucleoprotein L)
- EDDM3B (epididymal protein 3B)
- MPZL1 (myelin protein zero like 1)
- PSMC6 (proteasome 26S subunit, ATPase 6)
- NR0B1 (nuclear receptor subfamily 0 group B member 1)

Set: CPC014 HCC515 6H-t018500-10.0
